Organism: Homo sapiens
Source: Harmonizome dataset NIBR DRUG-seq U2OS MoA Box Gene Expression Profiles
Set type: drug perturbation
Association: gene-drug perturbation associations by differential expression of gene following drug perturbation
Measurement: gene expression by RNA-seq

Decreased expression (2):
- LRRC37B (leucine rich repeat containing 37B)
- PROC (protein C, inactivator of coagulation factors Va and VIIIa)

Gene set: CC-16-ZE49_0.01uM
Dose=0.01uM, Linopirdine, Acetylcholine Release Enhancers targeting KCNQ1 (Novartis, 3932)
Link: https://pubchem.ncbi.nlm.nih.gov/compound/3932
